# ARID3A OE MOUSE GSE56853 CREEDSID GENE 1339 UP

Organism: Mus musculus (genes given as human orthologs)
Source: ChEA3 benchmark signatures
Content: genes that go up after a single transcription factor is knocked out, knocked down or overexpressed (GEO study)

Genes (350):
A4GALT, ABHD5, ACSL5, ACTA1, ACTA2, ACTC1, ADAM8, ADAMTS1, AJUBA, ALDH1B1, AMOT, AMOTL2, ANKRD1, ANXA1, ANXA3, ANXA5, AP1M2, APOBEC2, ARAP2, ARHGEF16, ARL4C, ARPC5, ARTN, ATP10A, B2M,
BBX, BCL2L11, BMP8B, BNIPL, CACHD1, CALCR, CALD1, CAPN2, CBR3, CCN1, CCN2, CCNE2, CD24, CD276, CDC50B, CDCP1, CDH10, CDH2, CDKN2B, CHD7, CHST1, CHST15, CITED1, CITED2, CKB,
CLDN3, CLDN6, CLDN7, CNN1, CNN2, COLEC12, CRB3, CRYAB, CRYBG3, CSF1, CSRP1, CTDSPL, CXCL10, CXCL16, CYP7B1, DDR1, DHRS4, DIDO1, DNER, DNMT3B, DOK2, DPPA3, DSC2, DSP, DUSP14,
DUSP9, EFEMP1, EFNB2, EFS, EHHADH, EIF4G3, EMB, ENDOD1, ENPP2, ENPP3, EPCAM, ERAP1, ERRFI1, ESRP1, ETS1, F2R, F3, FABP3, FAM107B, FAM169A, FAM43A, FARP1, FGFBP1, FGFR2, FHL1,
FHL2, FIGN, FLNC, FNDC4, FOLR1, FZD2, GADD45A, GADD45B, GALNT3, GALNT7, GATA3, GBP2, GBP3, GBP7, GHR, GJA1, GLIPR2, GPC1, GPC4, GPRC5C, GPX8, GRHL1, GSN, GSTM2, GSTT2,
GYG1, H19, HAS2, HESX1, HIPK3, HMGA2, HMGN5, HMGXB4, HS6ST2, HUNK, ID1, ID2, ID3, ID4, IFITM3, IFT70B, IGF2, IGFBP3, IGSF9, INA, IRF1, IRGM, IRS1, IRS2, ISG15,
ITGB5, JUN, JUND, KAZN, KCNK1, KIF21A, KLF6, KLF7, KLHL13, KRT18, KRT19, KRT7, KRT8, KRTDAP, KTN1, LAD1, LCP1, LEFTY1, LGALS1, LGALS3, LPAR4, LRP2, LRRC1, LRRC8C, LTB,
LXN, LYSMD2, MAGED2, MAL, MAL2, MAPK12, MARVELD2, MBNL3, MBOAT1, MCOLN3, MFHAS1, MID1IP1, MOXD1, MTA3, MYL11, MYL9, NAP1L2, NEFM, NMI, NR1I4, NRK, NSMAF, NUDT11, NUDT19, OCLN,
OVOL2, PARD6B, PARP14, PARP9, PARVA, PATJ, PAWR, PBX3, PDGFC, PDLIM2, PDLIM7, PDPN, PEG3, PERP, PHC2, PHLDA1, PHLDB2, PIM2, PITX2, PKDCC, PKIA, PLA1A, PLA2G5, PLA2G7, PLAUR,
PLBD1, PLEKHF2, PLEKHG2, PLIN2, PLS3, PLXDC2, PMAIP1, PML, PMP22, PNP, POF1B, POU3F1, PPP1R11, PRICKLE1, PROM1, PRSS23, PRSS8, PSMB8, PSME2, PSORS1C2, PTGR1, PTGR3, PTGS2, PTPN13, PYCR2,
QSER1, RAB15, RAI1, RALGDS, RBMS1, RCBTB2, RDH10, RGCC, RGS17, RHOB, RHOU, RHPN2, RIN1, RNF103, RNF128, RNF157, S100A10, S100A13, S100A6, SALL2, SAMD4A, SASH1, SCAMP1, SCARB2, SEL1L3,
SEMA3E, SEPTIN4, SERPINB9, SERPINE1, SERPINH1, SESN3, SFMBT2, SFN, SGCE, SH3BGR, SIX1, SLC16A2, SLC23A1, SLC25A24, SLC33A1, SLC35D1, SLC35F5, SLC39A8, SLC40A1, SLC7A7, SMCO4, SMPDL3B, SMYD2, SOS2, SOX11,
SP5, SPATS2L, ST8SIA4, STARD10, STBD1, STX3, STXBP6, TACSTD2, TAGLN, TAPBP, TAX1BP3, TBXT, TCEAL8, TDRD7, TES, TFAP2C, TGFB2, THBS1, TJP3, TMEM123, TMEM47, TMEM54, TMEM63A, TMSB4X, TNFRSF12A,
TPM1, TPM2, TPM4, TRIM47, TSPAN2, TSPAN5, TTC8, TTPA, TUBB6, UBE2E1, UNC5B, USP18, USP25, VNN1, VPREB1, WDR81, WLS, WNT4, WT1, WWC2, ZDHHC9, ZFP36, ZFYVE16, ZIC2, ZMYND8
